Organism: Homo sapiens
Source: Harmonizome dataset LINCS L1000 CMAP Chemical Perturbation Consensus Signatures
Set type: small molecule perturbation
Association: gene-small molecule associations by differential expression of gene following small molecule perturbation
Measurement: gene expression by L1000 assay

Increased expression (241):
LRPAP1, BLCAP, RPL41, RPL23A, LGALS8, EEF1A1, RPS18, RGS2, NAALAD2, ASNS, CPA1, LRAT, GNRHR, PNP, SPAG9, CLSTN2, UBR2, CRISP2, ADAM2, SLC43A1, SLC11A2, AHCTF1, NAP1L3, RPL37A, NUCB2,
SLC16A2, MBNL3, MTHFD2, LPAR4, CFL1, XRCC6, ZNF331, NIN, CTH, CLTCL1, GNMT, CRELD2, TAC3, SARAF, EEIG1, SIGLEC6, MACO1, RPS23, IGHMBP2, ERO1B, KIF21B, GADD45A, DAZL, TENM1, KCTD5,
PDCD4, PPP2R2B, PADI4, GAP43, RAPGEF2, IDS, PPP1CC, PURG, MON1B, PIPOX, CBLL1, COL2A1, SLC22A1, RORB, ZNF254, ZRSR2, UBAP1, RPL32, SCRG1, DNAJA1, RPS24, TSPAN2, EPRS1, ATP6V0A1, TEX14,
SLC39A14, RNF10, IAPP, CTRL, CHAC1, GRN, UNC13B, APC, FAM8A1, CRY2, DMRT1, PPIA, HMBOX1, PTPN11, UBE4A, USP53, THRA, FDFT1, RPL7A, ZBED4, H2BC5, BTAF1, MORF4L2, HMGN5, MAP1A,
RSRC2, OGT, ING1, CYP7A1, SERPINA4, MCOLN1, RPL19, RNF11, DIAPH1, SLC1A1, DHFRP3, PGM3, H2BC21, HERC4, ATG4A, ATF4, CAMP, EIF3L, ARF1, NR4A1, NENF, ATG2A, PPP4R3B, TRIM24, MS4A3,
RNF103, ACADSB, JMJD6, TMCC2, SLC30A10, HAS1, GFPT2, PHGDH, RPS10, PYCR1, PNLIP, TMPRSS15, ALDH7A1, SUSD6, RND1, RIOK3, KIF2C, MINDY1, IFT20, F13B, BPGM, ATG13, ALDH6A1, AASS, KIAA0930,
SLC25A31, SBNO1, TRPS1, CTAG2, PRKAA2, FAM131B, ST13, HBE1, HSD17B6, LPAR2, TNFAIP1, AKR1D1, PRG2, PCYT1B, ZNF473, USP32P2, AURKC, PRL, HAUS6, WAS, PSAT1, STIM1, MOSPD1, NSUN6, LRP2BP,
MYH8, CPT2, RGS16, SOX3, OLFML3, ZNF407, CDK5RAP3, WIPF2, SOD2, MAU2, DCX, STK38L, NACA4P, HSP90B1, CBLB, HTATSF1, ACOXL, BRINP3, MARCHF8, NKX2-2, DCP2, GNAT3, RGS13, LPIN2, MAST2,
MLNR, ULK1, HHIPL2, CYTH1, RAD17, DNAJC3, CLPS, ODC1, TTR, RPL21, UBXN2B, SND1, EPB41L5, KLRC3, INHBE, RNASE3, ARID3B, DGKE, ZBTB7C, DMPK, SMPD1, LDHAL6B, SEPTIN6, EDIL3, NR4A2,
CRCP, TXK, TMED2, SERINC3, MAST3, MAN2A1, THAP9, NLGN4X, HBEGF, TRIM36, MGAT4C, RAB27B, ZNF10, CYP3A43, HOXA1, EZH1

Decreased expression (228):
RPS3A, VDAC1, ZBTB24, TYR, TYRP1, SFN, PLA2G3, RPS14, KRT8, ABHD11, MMP12, SMNDC1, FRAS1, NQO1, TMC6, PPCS, FASN, LHX1, SLC5A7, NR2F6, HLA-DRA, RANBP17, AKR1C3, CLDN9, JMJD7,
PDCD6, MGST2, IVL, PSMB2, TRIM16, S100A2, BOLA1, RPL22, ADH7, GPR143, MZT2A, MUC4, PDE9A, HLA-DRB6, SNRPF, ANXA4, AKR1B10, COA3, SCAND1, OCA2, TTC22, TIMM9, PHC3, NALF2, ERAP2,
ZBTB44, DMBT1, DCHS2, SYK, METTL8, GRM4, SFMBT1, MRPL34, MRPL12, TLK1, DIPK2B, CD209, CNDP2, FGF23, HOXB7, CDHR1, RIPPLY3, CAMK1D, HLA-DPA1, LSM4, FAM66D, DCTPP1, RHOC, OR5I1, MRPS7,
OXLD1, SPINK5, ENTPD1, FUT2, FOXN3-AS2, COPS6, SCGB1A1, GEMIN6, PAX2, MTCL2, RPL29, OR2F1, CCDC57, TRIM48, SLC25A24, LORICRIN, MKS1, NFU1, SULT1B1, KRTAP2-4, RARB, MRPL17, ALDH3A1, TAS2R13, ABCC1,
CASP8, GRM1, RPS27A, CD207, DSPP, ACKR4, FILIP1L, ABCA4, SPIN2A, CCR6, CAMK1, CENPX, TFAP4, CYP26B1, KLF5, TEX13B, EDF1, MMP27, CCDC170, MCOLN3, STOML2, MECOM, CEACAM3, PYCARD, LY6D,
PRORP, HLA-DMB, GPX2, HOXB1, FBXW10B, UMPS, RNASE1, DTYMK, PGLS, FCGR2B, CASP4, WFDC2, SEMA3C, HOXB5, CD1C, RAB38, FCER1A, SLFN12, GPR52, NAAA, ZBTB20, EBNA1BP2, COL1A1, SPRR1B, PTPN3,
ITGAX, MS4A5, SLC19A4P, HOXB6, GAGE1, MLANA, MCM3AP-AS1, TXN, ESPN, HNF1B, PTPA, MRPS27, CD86, ZNF324B, SLC34A2, APRT, ZFHX3, FCGBP, CYP2U1, EPHB4, GFRA1, GJA4, CTSC, DAB2, ATN1,
ASMTL-AS1, LAMA5, RACK1, GRIN2C, MRPL58, ESR2, CAND1, SNX5, COQ4, USE1, THAP4, PALLD, FABP6, MAP2K6, MRPS34, RAB32, BTF3, OR1D2, TEX264, TUBA8, SPRR2B, IL13, NXT1, HOPX, SCD5,
CHRNB3, FCER2, SNAPC5, PRKY, SFTPD, TBXAS1, SRBD1, SLURP1, WARS2, CEP68, SLC7A10, RPS6, NOS1, ABCA3, KYAT3, HLA-DRB1, NUP107, GTF2H4, TP53I3, HCG9, KDM5D, SLC45A2, CRLF2, IGFBP3, PGLYRP4,
TASOR, SHC3, IGFBP5

Gene list: BRD-K55895855
